CPC005 MCF7 6H-helveticoside-10.0
Homo sapiens, Enrichr library LINCS L1000 Chem Pert

Set type: genes differentially expressed after treatment with a drug or compound
Resource: https://clue.io/

Up-regulated or higher (21):
IL16, ATF7IP, CARMIL1, JPT2, NOTCH1, IDUA, ADRA1A, ARHGAP28, ZNF148, DDX28, ING1, ANXA2P1, CACNG4, NQO2, OGFRL1, INF2, LARP1, IGSF9B, ZSCAN2, NOX4, ATP2B1

Down-regulated or lower (24):
ABCA5, RFC2, ABCA6, H2AC16, CALML5, NT5DC2, CEP57, BMAL1, HOXB8, CCDC40, CDHR1, HOXA10, INPP1, H3C11, KXD1, CTSZ, C3, C6orf62, CDC6, MPC2, H2BC8, RASA1, ATP5MG, CNOT4
